Dexchlorpheniramine
Homo sapiens, Enrichr library LINCS L1000 Chem Pert Consensus Sigs

Set type: genes differentially expressed after treatment with a drug or compound
Resource: https://maayanlab.cloud/sigcom-lincs/#/Download

Up-regulated or higher (243):
A2M, ABCA8, ABL1, ACTA1, ACTG2, ADAMDEC1, ADAMTS1, ADD3, ADH1B, AGT, AHNAK, AKAP12, ALCAM, AMDHD2, ANK2, ANXA1, APOB, APOC2, APOD, ARG2, ARHGEF6, ARL4A, ARMCX2, ASPN, ASRGL1,
ATF5, ATP1A2, ATP6V0E2, AZGP1, BAG3, BHLHE41, BMI1, C3, CCK, CCL19, CCL8, CCNB2, CD36, CDC20, CDH1, CFB, CFD, CFH, CGRRF1, CHI3L1, CHKA, CHPT1, CHRDL1, CLDN5, CLGN,
CLU, CNIH3, CNN1, COL14A1, COL15A1, CRABP1, CXCL14, CYBA, CYBRD1, CYP1B1, DCLK1, DCN, DES, DLG5, DRC9, ECI2, EDN3, EIF5, EPCAM, ESR1, EXOSC4, FABP4, FABP5, FABP6, FABP7,
FBXO9, FCGBP, FGF13, FGFR1, FLNC, FRZB, FST, FZD1, FZD2, FZD7, GABRP, GAD1, GALC, GAS1, GMPR, GNPTAB, GOLGA8A, GOLGA8H, GPC3, GPM6B, GPRC5B, GREB1, GREM2, GULP1, HAT1,
HERC6, HEY1, HHEX, HMG20B, HMGCS1, HSPB8, ID4, IDH1, IFIT1, IGF1, IL17RB, IMPA1, IQGAP2, ISG15, ITIH5, JAG1, JCHAIN, KAT2B, KIF5C, KLHL21, KLHL41, KRT15, KRT18, KRT23, LAMA2,
LGALS3, LMO2, LRRC17, LTF, LUM, LXN, MAGED1, MAMLD1, MAOB, MAP2K6, MAPK6, MATN2, MDFIC, MDK, MFAP4, MGP, MGST2, MICA, MME, MMP7, MPPED2, MSX1, MT1E, MUC6, MXRA5,
MYBPC1, NAP1L2, NAV3, NDP, NDRG2, NID1, NMI, NPEPL1, NPY1R, NSMAF, NT5E, NUP85, OGN, OLFM4, OLFML3, ORM1, P2RY14, P4HTM, PAK1, PCSK5, PDCD4, PDGFD, PDGFRA, PDGFRL, PDLIM3,
PDZK1, PDZRN3, PEG3, PIK3CD, PIM2, PIR, PITPNC1, PMP22, PODXL, PPOX, PROM1, PSCA, PTN, PTPRE, PTX3, PUF60, RAI2, RAP2A, RBP1, RDH11, ROBO1, SCGB1D2, SCGB2A1, SCPEP1, SCUBE2,
SEMA6A, SERPINA3, SERPINA5, SERPINB9, SFRP1, SI, SLC19A2, SLC35D2, SMPX, SNX11, SNX4, SORD, SOX17, SOX9, SPARCL1, SPATA2L, SPON1, SRPX, SSPN, SST, STC1, STEAP1, SYNM, TACSTD2, TBC1D4,
TFPI, TFRC, TGFBR3, TLE1, TMED3, TMEM255A, TNNI2, TRIM36, TRIM8, TTN, TUBA1A, TUBB2A, VIM, WFDC2, WLS, WWTR1, XPNPEP1, ZSCAN18

Down-regulated or lower (244):
ABCC3, ABCG1, ACAA2, ADARB1, ADM, ADORA2B, AIF1, AKR7A2, AKR7A3, ALDH2, ALDH8A1, ALOX5AP, ANXA3, AOC1, AREG, ARPP19, ASPH, ATF3, AUTS2, AVPI1, B4GALT1, BACE2, BACH1, BICC1, BTG3,
C1QA, C2CD2, C5AR1, CA12, CADM1, CAPZB, CAST, CCNB1IP1, CD14, CD163, CD84, CDA, CEACAM5, CEACAM6, CEMIP, CHEK2, CHGB, CHIC2, CHMP4A, CHST15, CIT, CLEC5A, CLIC3, CLIC4, CLK4,
CNBP, CNPY3, COMP, CRK, CRYZL1, CSRP1, CTDSP2, CTIF, CTSS, CUX1, CXCL2, CXCL3, CYBB, CYP27B1, DAB2, DAPK1, DCAF10, DESI1, DNAJB1, DNAJC12, DPYSL3, DUSP5, ECM1, EHD2, EIF2S3,
ENSA, EREG, EZR, FAM13A, FBN2, FBXO11, FCN1, FCN3, FERMT1, FGFBP1, FGR, FN1, FOSL2, FOXD1, FSTL3, G0S2, GAREM1, GGCX, GLS, GPI, GPR88, GPRC5A, GPX2, GRB7, HBB,
HBD, HDDC2, HILPDA, HK2, HMOX1, HOXC10, HSPA6, ICAM2, IL1A, IMP4, IMPA2, INA, INHBA, INSM1, INVS, IPO13, ITGAM, ITSN1, IVNS1ABP, KCNJ15, KIAA0753, KLF5, LAMB1, LAMB3, LDHB,
LPIN1, LPL, MAP7, MAP7D1, MAPK10, MAPK13, MARCKS, MCL1, MCOLN1, MCTP2, MET, MGLL, MMP19, MMP9, MN1, MRPL24, MTMR11, MYO1B, NADK, NBL1, NBPF10, NDFIP1, NDRG1, NDUFA3, NLE1,
NPR3, OLR1, OPN3, PCDH9, PDZD2, PELI1, PEX6, PFKFB3, PFKL, PFKP, PGD, PIGP, PLCB4, PLXNB2, POLR2I, PPA1, PPBP, PPID, PRELP, PRKCH, PRPF4, PTHLH, QDPR, RAB32, RAPGEF5,
RBP4, RELB, RHOB, RIN2, RNASE1, RPL36, RSL1D1, RWDD2B, S100A12, S100A8, S100A9, S100P, SCAF11, SCARB2, SCEL, SDC4, SELENOP, SERPINB2, SFTPA2, SFTPB, SFTPC, SFTPD, SH2B2, SIK1, SIRT3,
SLC11A1, SLC16A4, SLC17A3, SLC25A46, SLC27A2, SLC2A5, SLCO2B1, SLCO4A1, SMC1A, SMURF1, SPRED2, SRC, SRM, SRPX2, STUB1, TBXAS1, TCAF1, TGFBI, TH, THBS1, THY1, TIMM9, TIMP3, TKTL1, TLE4,
TLR4, TMEM176B, TMEM260, TNS3, TPM4, TREM1, TRIM16, TSC2, TTC3, TUFT1, UBE2G2, UTP14A, VCAM1, VSIG4, WASF3, ZMAT3, ZNF395, ZNF430, ZNF586
